Fgf23 Transgenic mouse GSE6979 sample 3049
Mus musculus, Enrichr library Gene Perturbations from GEO

Study: GSE6979
Set type: genes differentially expressed after knockdown, knockout, mutation or overexpression of the named gene
Resource: http://www.ncbi.nlm.nih.gov/geo/

Up-regulated or higher (377):
2900097C17RIK, Abcb1b, Ache, Acsl4, Actn1, Adck1, Adgrg1, Adora1, Alb, Aldh1a1, Aldh1a7, Aldoc, Ampd3, Ang, Anxa5, Aoah, Apbb1ip, Apob, Apoc1, Apoe, Apoh, Arhgap5, Arl4c, Armcx2, Atn1,
Atp1a2, AW112010, Azgp1, B2m, B4galnt1, B4galt6, BC094435, Bcat1, Bex4, Blnk, Bmyc, Bod1l, Btg2, Bzw2, C1qa, C1qb, C1qc, C1qtnf3, C4a, Capn1, Capn5, Ccar1, Ccl2, Ccl21a, Ccl5,
Ccn2, Ccn4, Cd24a, Cd2ap, Cd52, Cd53, Cd72, Cd74, Cd9, Cd99, Cdc42ep4, Cdc50b, Cdo1, Ceacam2, Cebpb, Cebpd, Ces1g, Cfh, Cfhr1, Cfhr4, Cfi, Clca1, Clcnka, Cldn2, Cldn3,
Cldn4, Cldn7, Cldn8, Clu, Col14a1, Col15a1, Col3a1, Col5a2, Col6a3, Colgalt1, Cp, Cpeb2, Csf2ra, Csnk1e, Csrp1, Ctsc, Ctss, Cttn, Cxcl1, Cxcl14, Cyp1b1, Cyp27b1, Cyp2s1, Cyp4b1, Cyp4b1-ps2,
Cytip, Cyth3, D17H6S56E-5, Ddit4, Dennd2b, Dipk2a, Dkk3, Dnaaf10, Dnajb9, Dock7, Dusp9, Dync1i2, Efhd1, Emb, Emp1, Epas1, Epcam, Errfi1, Esrp1, F2r, F2rl1, Fabp1, Fermt2, Fga, Fgg,
Fhl2, Fkbp5, Frk, Fstl1, Fyn, G6pc1, G6pdx, Gadd45a, Gadd45g, Gc, Gbp2, Gjb1, Gm7334, Gnb5, Gpc3, Gpm6b, Grk5, Gucy1b1, H2-Aa, H2-Ab1, H2-D1, H2-DMb1, H2-Eb1, H2-K2, H2-Q2,
H2-Q8, H2bc21, Hbb-b2, Heph, Hes1, Hfe, Hnf4a, Hoxb6, Hoxb9, Hoxd10, Hoxd3, Hoxd8, Hoxd9, Icam1, Ier3, Ifi30, Ifi47, Ifit1, Ifitm3, Igfbp3, Igh-VJ558, Ighm, IghmAC38.205.12, Ighv1-54, Ighv1-74,
Igk-V1, Igkc, Igkj1, Igkv4-55, Igkv4-58, Igkv4-59, Igkv4-72, Igkv4-91, Igkv6-15, Iigp1, Irf1, Irgm2, Itgb4, Itih2, Itpkb, Jchain, Kcnj1, Kctd12, Kdelr3, Kit, Kitl, Klhl24, L1cam, Lama2, Lamc2,
Lats2, Lcn2, Lgals3, Lgals3bp, Litaf, LOC433053, LOC544903, LOC67527, Lpar1, Lrch4, Lrp1, Lsm8, Ltbp4, Ltc4s, Lxn, Ly86, Lyz2, Macir, Maf, Mal, Marcksl1, Mcm4, Mdk, Mela, Mgp,
Mme, Mmp14, Mob1a, Myo1b, Nab2, Nfe2l1, Nfe2l2, Nfix, Nfkb2, Nhsl3, Nono, Nr1d2, Nrbp2, Nrep, Nucks1, Nudt4, Nup93, Ocln, Id3, Osmr, Mia, Pdia6, Pdk1, Pea15a, Peli1,
Per1, Pfkp, Pigr, Pla2g4a, Pla2g7, Plac8, Plagl1, Plbd1, Plp2, Plpp1, Plpp3, Plscr1, Pltp, Pou3f3, Prlr, Pros1, Prss23, Psmb8, Psmb9, Psph, Ptger4, Ptges, Ptp4a3, Pygb, Qki,
Rab5b, Rad1, Ramp2, Rap1gap, Rarres2, Rasd1, Rbm18, Rbm3, Rbmxl1, Rbp1, Rcn1, Reep6, Rell1, Rfx1, Rgcc, Rgs2, Rhoj, Rnase4, Rrad, Rras, S100a11, Sall3, Scarb1, Scd2, Scmh1,
Serpina1a, Serpina1b, Serpina1c, Serpina1e, Serpinb6a, Serpinb9, Serping1, Sfn, Sgce, Sim1, Sim2, Slc12a1, Slc12a3, Slc1a5, Slc27a1, Slc2a1, Slc39a8, Slc44a2, Slc4a1, Slc60a1, Slc66a3, Smc3, Smoc2, Snx10, Xdh,
Sowahc, Sparcl1, Sphk1, Spred2, Spsb1, Ssr3, St3gal6, Stag2, Stat1, Stat3, Stk10, Stk39, Stx6, Tacstd2, Taf8, Tap2, Tcf21, Tes, Tfap2b, Tfcp2l1, Tgfb1, Tgfbi, Tgif1, Tgtp1, Thbs1,
Tipin, Tmem123, Tmsb10, Tpm4, Tspan12, Tspan8, Ttr, Twf1, Tyrobp, Usp38, Vamp3, Vasp, Vcam1, Vma12, Vopp1, Wdr6, Wdr74, Wee1, Wfdc2, Wiz, Xbp1, Ykt6, Zbtb16, Zfp53, Zfp617,
Zfp62, Zfp930

Down-regulated or lower (223):
AA407107, Abcc3, Abcd4, Abhd14a, Acad9, Ace2, Acot13, Acot7, Acsm2, Acvr2b, Adcy9, Adipoq, Afm, AI314034, Ak4, Aldh1a3, Alpl, Amfr, Amy1, Ankrd33b, Anpep, Dao, Aqp4, Ar, Arxes2,
AU021092, Baat, Bdnf, Bhmt, Bhmt2, Bid, Bin1, Bmal1, C79468, Ca14, Ca3, Ca4, Ca5a, Calb1, Cbr1, Cckar, Ccnd2, Cdh2, Cdkn2c, Ceacam1, Cela1, Ces1d, Cfd, Cidea, Cideb,
Cmbl, Cmip, Cndp2, Corin, Crat, Crym, Csrp2, Cyp2e1, Cyp4a12b, Cyp4a14, D2Ertd63e, Def8, Dhfr, Dio1, Dmpk, Dnase1, Dpp4, Egr1, Elf5, Elmod3, Epor, Ero1b, Erv4, Ethe1, Faah,
Fabp3, Fam151a, Fasn, Fgfr4, Fggy, Fhit, Frrs1, Galnt1, Gamt, Gas1, Gcat, Gcnt1, Gcsh, Ggct, Ggnbp2, Gk, Gm2a, Gm4354, Gpc1, Gpd1, Gpd2, Gpr137b-ps, Gstz1, Hebp1, Hdc,
Hgd, Hint2, Hmgcl, Hoxa7, Hsd3b2, Ifrd2, Igfals, Igfbp6, Inmt, Invs, Iqgap2, Jarid2, Kcnj15, Kl, Kmt5a, Lgals4, Lipa, Lmo4, Lpl, Lrpap1, Mapt, Mau2, Mcoln2, Mettl8, Mfhas1,
Mlycd, Mob2, Mphosph9, Mrpl35, Mrpl45, Msrb1, Mvd, Myo9a, Nat8f1, Neu1, Neurl4, Nkiras1, Npepl1, Npnt, Nr1h3, Nr1h4, Nupr1, Nus1, Ocel1, Odc1, Osbpl5, Palm, Paqr7, Pde9a, Pdgfa,
Pdia5, Pdk4, Pex11a, Pgm2, Phtf2, Prdx5, Prr5, Psca, Ptger1, Pth1r, Ptk2b, Pvalb, Pxmp2, Pzp2, Rabepk, Rabggta, Rcan1, Retn, Retsat, Rfng, Rgs14, Rps6ka2, Sardh, Scaf8, Sdc4,
Sdhaf1, Serpinf2, Shmt2, Slc12a7, Slc16a1, Slc1a4, Slc22a1, Slc22a12, Slc22a28, Slc22a30, Slc22a6, Slc25a15, Slc25a25, Slc26a1, Slc2a2, Slc35d1, Slc37a4, Slc4a4, Slc51a, Slc5a6, Slc6a13, Slc6a15, Slc9a8, Smarcc1, Smim1,
Smpd2, Socs2, Sprr1a, Sprr2a1, Sprr2b, Sprr2i, Stx18, Supv3l1, Sypl2, Tcea3, Tcta, Thrsp, Tmem250, Tradd, Tst, Ttc14, Ttc7b, Ugt2b34, Ugt2b5, Vegfd, Wnk1, Xist, Xpr1
